# CPC006 HEPG2 6H-BRD-K59962020-10.0

Organism: Homo sapiens
Source: Enrichr library LINCS L1000 Chem Pert
Set type: genes differentially expressed after treatment with a drug or compound
Resource: https://clue.io/

Up-regulated or higher (51):
ABCA4 ABCD3 ACTG1 ADH5 AKAP13 AKR1B1 ALPG ANXA2P1 ANXA2P2 APOOL ASAP3 ASRGL1 BCR BHMT C5 CA14 CARMIL1 CCHCR1 CCL25 CCR9 CDC40 CEP76 CEP85 CREB1 CROCC
CUL9 DYRK1B EIF1AX FAIM HDAC6 HEBP1 HEMK1 HNRNPH2 JPT2 KAT6A KLHL26 LAP3 MVB12B NOSIP OGT PTPRJ REEP5 SH3BP5 SLC5A6 SMYD3 TRAPPC3 UTP14A ZWILCH ZWINT ZXDB
ZXDC

Down-regulated or lower (27):
ABCC8, ALDH6A1, AQP1, BAD, BAHD1, BCAT1, BLOC1S1, CCND3, CD63, CNTLN, DAXX, DRD1, ERG28, ETF1, GGCX, GINS3, GRM4, HESX1, HSPG2, KAZN, KEAP1, LDHC, NRP1, POU3F2, TJP1,
TRAM2, TSPAN4
